CPC014 PC3 6H-geldanamycin-10.0
Homo sapiens, Enrichr library LINCS L1000 Chem Pert

Set type: genes differentially expressed after treatment with a drug or compound
Resource: https://clue.io/

Up-regulated or higher (44):
- CDHR1 (cadherin related family member 1)
- NREP (neuronal regeneration related protein)
- AURKA (aurora kinase A)
- PTK2B (protein tyrosine kinase 2 beta)
- CNGB3 (cyclic nucleotide gated channel subunit beta 3)
- CCKBR (cholecystokinin B receptor)
- HSP90B1 (heat shock protein 90 beta family member 1)
- HNRNPH2 (heterogeneous nuclear ribonucleoprotein H2)
- PTMA (prothymosin alpha)
- CRTAP (cartilage associated protein)
- AKAP9 (A-kinase anchoring protein 9)
- FOXC2 (forkhead box C2)
- ATP5MG (ATP synthase membrane subunit g)
- UBE2L6 (ubiquitin conjugating enzyme E2 L6)
- BSPRY (B-box and SPRY domain containing)
- ERLIN1 (ER lipid raft associated 1)
- PHGDH (phosphoglycerate dehydrogenase)
- DICER1 (dicer 1, ribonuclease III)
- CRY2 (cryptochrome circadian regulator 2)
- C5 (complement C5)
- ATP11B (ATPase phospholipid transporting 11B (putative))
- DMWD (DM1 locus, WD repeat containing)
- BRD3OS (BRD3 opposite strand)
- AKAP8L (A-kinase anchoring protein 8 like)
- EPN2 (epsin 2)
- ZNF586 (zinc finger protein 586)
- PAGR1 (PAXIP1 associated glutamate rich protein 1)
- CNTN1 (contactin 1)
- AMOT (angiomotin)
- CPNE6 (copine 6)
- RPA2 (replication protein A2)
- PMS2P5 (PMS1 homolog 2, mismatch repair system component pseudogene 5)
- HSPH1 (heat shock protein family H (Hsp110) member 1)
- PLS1 (plastin 1)
- GADD45A (growth arrest and DNA damage inducible alpha)
- MELK (maternal embryonic leucine zipper kinase)
- EML3 (EMAP like 3)
- IGHM (immunoglobulin heavy constant mu)
- CRTC3 (CREB regulated transcription coactivator 3)
- POLG2 (DNA polymerase gamma 2, accessory subunit)
- RITA1 (RBPJ interacting and tubulin associated 1)
- CEP97 (centrosomal protein 97)
- STIMATE (STIM activating enhancer)
- FRS3 (fibroblast growth factor receptor substrate 3)

Down-regulated or lower (23):
CARMIL1, FOXG1, CD8B, DPT, CXXC1, DLEC1, BDH2, NR4A3, B3GALT2, ACTG1, AHNAK, FAM149B1, CAST, ARID5B, HYOU1, CHRNA5, INPP5K, DLGAP4, HTR5A, LHCGR, ITCH, FH, SH3BP5
